Organism: Homo sapiens
Source: Enrichr library LINCS L1000 CRISPR KO Consensus Sigs
Set type: genes differentially expressed after knockdown, knockout, mutation or overexpression of the named gene
Resource: https://maayanlab.cloud/sigcom-lincs/#/Download

Up-regulated or higher (246):
ABCG2, ACOT9, ADA, ADA2, ADGRL2, AFF1, AKAP11, AKT3, ALDH1A3, ALDH5A1, ALOX5AP, ANXA2, AREG, ARFGEF1, ARHGEF3, ARMCX1, ASAP2, ASS1, ATP2B4, AZIN1, BCL11A, BHLHE41, BICD1, BIK, BLNK,
BMP7, CA4, CAMK2N1, CANX, CAP2, CAPG, CAST, CD177, CD200, CD9, CD93, CDH1, CDH3, CDK14, CEACAM5, CEACAM6, CEP68, CETN2, CFDP1, CHMP4A, CHST15, CLIC3, CNOT4, COG7, COX7A1,
CRABP1, CRYBG1, CSDE1, CSRP2, CSTA, CTSB, CTSH, CYP1B1, DAAM1, DEPP1, DHRS3, DHRS9, DIPK1A, DNAJB9, DNTT, DOK5, DPYD, EEF1AKMT3, EFEMP1, EFHD1, EMX2, EPCAM, ESRP1, EYA2, F13A1,
FBXO28, FCER1G, FIS1, FLT3, FNBP1L, FYCO1, GDI2, GFPT2, GOLGA5, GPD1L, GPR183, GPRASP1, GPRC5A, GRB7, GREB1, GULP1, HCK, HERC5, HILPDA, HMGA1, HSPA6, HSPH1, HTR2B, IDH3A, IGF2BP2,
IGFBP5, IGFBP6, IL1RN, INSR, ISG20, JAK2, KCTD12, KCTD3, KLK10, KLK11, KLK13, KLK6, LAMP3, LARP6, LDB2, LILRB4, LIPT1, LPAR6, LRIG1, LTA4H, LTBP1, LXN, LY86, MATN2, MBOAT7,
MEIS1, MGP, MID1IP1, MKI67, MME, MMP12, MNDA, MPP1, MS4A4A, MS4A6A, MSMO1, MTUS1, MXI1, MYB, MYBL2, NANOG, NOTCH3, NRP1, NUDT11, OLFML3, PAGE4, PAK1, PALLD, PBX1, PBX3,
PDE4B, PDE8B, PDGFA, PDIA6, PHF11, PI3, PITX1, PLCB1, PLEK2, PLN, PLOD2, PLPP3, PNMA8A, PODXL, PPDPF, PPP3CB, PRDX3, PRKAR2B, PROM1, PSAP, PTPRO, PTX3, RAB25, RANBP9, RARRES1,
RB1, RBM47, RCBTB1, RCBTB2, RFC3, RGCC, RGS10, RGS4, RHCG, RLN1, RNASE6, RUBCNL, S100A10, S100A7, S100A8, S100A9, SAT1, SELE, SEMA3C, SERINC5, SERPINB9, SERPINF1, SET, SH3YL1, SINHCAF,
SLC15A2, SLC16A1, SLC1A5, SLC2A5, SLC4A1, SLC5A6, SMARCA2, SORBS1, SPARCL1, SPRR3, STEAP1, STOM, STON1, SUCLA2, TCAF1, TCEA1, TENT5C, TFAP2C, TFF1, TFRC, TGM2, TIMM9, TJP2, TLR7, TNFAIP3,
TNFAIP8, TNS1, TPM2, TRIM22, TRPS1, TSC22D1, TSPAN7, TXNDC9, UBE2A, UBE3B, UBFD1, UPF2, USP10, VAMP8, VLDLR, XBP1, XPO7, YBX3, YPEL5, ZFP36L2, ZNF331

Down-regulated or lower (245):
PMM2, CASP10, HMG20B, CAMKK2, RIC8A, ITPR3, FGFR3, STUB1, NRIP3, RTN2, ZNF160, IRX5, GLTP, SLC25A13, AKR1C1, PRDX2, MYO6, KRT1, PXDN, NSMF, HSD17B2, ID2, SPATA20, RPN1, FBXW12,
MAGEA12, ZBTB16, CPB1, MARCKS, PAWR, SNX10, LPCAT3, DNAJA3, LGALS1, DUSP1, TRIM44, CPS1, SMPD1, GOLGA8A, TNC, HLA-DQB1, TPSAB1, METRN, CXCL14, MFAP2, ITK, ANKRD10, ITGA6, HMGN3, ID1,
NINJ2, TAGLN, PPIF, ADARB1, MT1E, EMID1, SDF4, APOA1, TTR, CASP2, GAREM1, GUSB, CRP, PIEZO2, ITGBL1, HLA-DPB1, NAP1L4, GSTA1, IL32, MICAL2, MAN2A1, YWHAB, ALDH1A1, GPC3, PRKCZ,
C1RL, SIRT3, SERPINE2, RGS13, CYFIP2, CTDSPL, SCGN, MCTP2, NELFB, TMEM204, EXOC7, C9, MMP2, MED28, SLC27A2, TPI1, PIP, EMC7, MCOLN1, RBM3, ZMYND8, HAUS2, APBA2, EXT1, ATP5F1E,
MIF, CP, AURKAIP1, ASL, VNN1, DGUOK, CCN3, COL6A2, AGT, SMAD7, TUBA4A, ARL6IP4, AKR1C2, ZNF91, DHRS2, NECTIN3, RXRA, BEX3, PGRMC2, FST, ASPN, MGLL, SLIT2, C4BPB, PDLIM2,
KRT10, BGN, KRT17, CCN1, PIN1, LAPTM4B, ACTN4, GGH, COMP, SYNGR2, PID1, RELN, PLEKHM1, SPRY1, HERC2, FSTL1, AFP, AQP3, SGK1, S100A4, APOB, PPT1, HAL, ELN, TMEM45A,
SLC2A6, HMGCS2, RHOBTB3, SERPINA6, MAGEA1, PEG10, ABCA2, HS2ST1, SAC3D1, COL1A2, SLC75A1, POLR2L, S100A2, DRAP1, UGT2B28, CDCA4, COX8A, MAP7, SLC38A1, PTBP1, YTHDF1, COL2A1, BTBD3, FEZ1, IGFBP1,
C4BPA, SNAP25, ABHD17A, CYTL1, PKM, SSX1, MAEA, SLC29A1, ATP8B1, ARHGEF40, RUNX3, VPS37B, BRD2, TMEM165, GNA11, TSPO, ADRM1, SH3BGRL, SPINK1, SERPINA7, MET, TOB1, SNAI2, ATP5ME, PDZD8,
PXDC1, HIP1R, AHSG, FABP1, CADM1, PCBP4, TMEM259, IKBKE, PPM1F, UGT2A3, ZBTB20, TENT5A, NEFM, CHP1, KIF5B, NPTX2, MFAP3L, CDK5R1, TRIB3, STK10, DLX2, FADS3, PRR11, SYNE1, MAGEA3,
SRPRA, TPSB2, CLDN1, COL3A1, LSM5, ARG1, ABHD3, MXD4, PON3, TBL1X, PCGF3, LEF1, REC8, RIN3, RTL8C, AZGP1, MAGEA6, ITM2A, GPR171, QPCT

Set: GRIN2C
